Gene set: BRD-K52522949_-666_HT29_6.0_h_10.0_um
Species: Homo sapiens
Database: Harmonizome dataset LINCS L1000 CMAP Signatures of Differentially Expressed Genes for Small Molecules
Set type: small molecule perturbation
Association: gene-small molecule associations by differential expression of gene following small molecule perturbation
Measurement: gene expression by L1000 assay

Increased expression (121):
- SLC2A3 (solute carrier family 2 member 3)
- CALD1 (caldesmon 1)
- RGCC (regulator of cell cycle)
- SNN (stannin)
- LPIN1 (lipin 1)
- MT1X (metallothionein 1X)
- C1QB (complement C1q B chain)
- MYBL1 (MYB proto-oncogene like 1)
- ALDOC (aldolase, fructose-bisphosphate C)
- TIMP3 (TIMP metallopeptidase inhibitor 3)
- BNIP3L (BCL2 interacting protein 3 like)
- ACOT7 (acyl-CoA thioesterase 7)
- GNAI2 (G protein subunit alpha i2)
- FHL1 (four and a half LIM domains 1)
- IGFBP5 (insulin like growth factor binding protein 5)
- FKBP1B (FKBP prolyl isomerase 1B)
- DKK3 (dickkopf Wnt signaling pathway inhibitor 3)
- OSTM1 (osteoclastogenesis associated transmembrane protein 1)
- ZDHHC11 (zDHHC palmitoyltransferase 11)
- AOX1 (aldehyde oxidase 1)
- RAP1GAP (RAP1 GTPase activating protein)
- PRKAR2B (protein kinase cAMP-dependent type II regulatory subunit beta)
- NQO2 (N-ribosyldihydronicotinamide:quinone dehydrogenase 2)
- ITM2A (integral membrane protein 2A)
- GADD45B (growth arrest and DNA damage inducible beta)
- NOTCH1 (notch receptor 1)
- MT2A (metallothionein 2A)
- TAGLN (transgelin)
- PRKCD (protein kinase C delta)
- NHERF1 (NHERF family PDZ scaffold protein 1)
- AKAP12 (A-kinase anchoring protein 12)
- MSMO1 (methylsterol monooxygenase 1)
- ECHDC3 (enoyl-CoA hydratase domain containing 3)
- NEB (nebulin)
- CKB (creatine kinase B)
- FDFT1 (farnesyl-diphosphate farnesyltransferase 1)
- VWA5A (von Willebrand factor A domain containing 5A)
- TLE4 (TLE family member 4, transcriptional corepressor)
- IER5 (immediate early response 5)
- IFIT1 (interferon induced protein with tetratricopeptide repeats 1)
- CAMK2N1 (calcium/calmodulin dependent protein kinase II inhibitor 1)
- CXCL9 (C-X-C motif chemokine ligand 9)
- ROGDI (rogdi atypical leucine zipper)
- PPP1R3C (protein phosphatase 1 regulatory subunit 3C)
- HSPA6 (heat shock protein family A (Hsp70) member 6)
- HMGCS1 (3-hydroxy-3-methylglutaryl-CoA synthase 1)
- LGALS1 (galectin 1)
- CACNA2D2 (calcium voltage-gated channel auxiliary subunit alpha2delta 2)
- CFD (complement factor D)
- SULT1A1 (sulfotransferase family 1A member 1)
- IDH1 (isocitrate dehydrogenase (NADP(+)) 1)
- VAMP1 (vesicle associated membrane protein 1)
- WIPI1 (WD repeat domain, phosphoinositide interacting 1)
- DDIT4 (DNA damage inducible transcript 4)
- CORO1A (coronin 1A)
- CAP1 (cyclase associated actin cytoskeleton regulatory protein 1)
- OPTN (optineurin)
- PIK3CD (phosphatidylinositol-4,5-bisphosphate 3-kinase catalytic subunit delta)
- IDI1 (isopentenyl-diphosphate delta isomerase 1)
- TNNT1 (troponin T1, slow skeletal type)
- IL32 (interleukin 32)
- IFI6 (interferon alpha inducible protein 6)
- SMARCD3 (SWI/SNF related BAF chromatin remodeling complex subunit D3)
- ISG15 (ISG15 ubiquitin like modifier)
- TSPAN4 (tetraspanin 4)
- METRN (meteorin, glial cell differentiation regulator)
- MT1G (metallothionein 1G)
- TUBA1A (tubulin alpha 1a)
- RGS16 (regulator of G protein signaling 16)
- PBXIP1 (PBX homeobox interacting protein 1)
- FADS3 (fatty acid desaturase 3)
- PLA2G15 (phospholipase A2 group XV)
- PNMA2 (PNMA family member 2)
- CA2 (carbonic anhydrase 2)
- SPARC (secreted protein acidic and cysteine rich)
- STXBP1 (syntaxin binding protein 1)
- IRF7 (interferon regulatory factor 7)
- MT1HL1 (metallothionein 1H like 1)
- RAD9A (RAD9 checkpoint clamp component A)
- TM7SF2 (transmembrane 7 superfamily member 2)
- ASS1 (argininosuccinate synthase 1)
- ARHGAP29 (Rho GTPase activating protein 29)
- DGKA (diacylglycerol kinase alpha)
- PEG10 (paternally expressed 10)
- RFTN1 (raftlin, lipid raft linker 1)
- BTG2 (BTG anti-proliferation factor 2)
- CDKN1A (cyclin dependent kinase inhibitor 1A)
- TNFSF10 (TNF superfamily member 10)
- RHOB (ras homolog family member B)
- TUFT1 (tuftelin 1)
- RTN2 (reticulon 2)
- INSIG1 (insulin induced gene 1)
- 1060P11.3
- CETN2 (centrin 2)
- BLVRA (biliverdin reductase A)
- FN1 (fibronectin 1)
- RECK (reversion inducing cysteine rich protein with kazal motifs)
- CA1 (carbonic anhydrase 1)
- GLRX (glutaredoxin)
- MICAL1 (microtubule associated monooxygenase, calponin and LIM domain containing 1)
- RPS6KA2 (ribosomal protein S6 kinase A2)
- PCK1 (phosphoenolpyruvate carboxykinase 1)
- SGK1 (serum/glucocorticoid regulated kinase 1)
- CITED2 (Cbp/p300 interacting transactivator with ED-rich tail 2)
- YPEL5 (yippee like 5)
- CD9 (CD9 molecule)
- SELENBP1 (selenium binding protein 1)
- FAM117A (family with sequence similarity 117 member A)
- CD36 (CD36 molecule (CD36 blood group))
- AQP3 (aquaporin 3 (Gill blood group))
- DNAJB1 (DnaJ heat shock protein family (Hsp40) member B1)
- HSPA1A (heat shock protein family A (Hsp70) member 1A)
- SST (somatostatin)
- MXRA7 (matrix remodeling associated 7)
- LIPA (lipase A, lysosomal acid type)
- SCPEP1 (serine carboxypeptidase 1)
- CDC42EP3 (CDC42 effector protein 3)
- C3 (complement C3)
- PSMB9 (proteasome 20S subunit beta 9)
- FOXO4 (forkhead box O4)
- ADCY9 (adenylate cyclase 9)

Decreased expression (81):
ABCE1, ACSL5, ANP32B, ATF1, ATF5, C2CD5, CCNA2, CNPY3, COMT, CXCL8, CYP1B1, DENND2D, DKK1, ECPAS, EGFR, ERBB2, EREG, FERMT1, FOSL1, FOXA2, GABPB1, GEMIN4, GPX2, GZMB, HMGCS2,
JADE2, KEAP1, KPNB1, LANCL2, MAP3K5, MARCKS, MCTP1, MECOM, MED1, MGST2, MRPL23, MRPS30, MRPS35, MTA1, MYC, NBN, NOP16, NRIP1, NUP62, PLK1, PPIF, PRMT1, PRR7, RAD23B, RCN1,
REPIN1, RPP38, RXYLT1, S100A7, SF3B3, SINHCAF, SLC35F2, SLC7A1, SLIT2, SMAD3, SMAGP, SPINK1, SPRY2, STEAP1, SUV39H1, TCERG1, TIMM13, TLCD3A, TLK1, TMPO, TSKU, TSPAN8, UBE2E3, UCK2, UPK1B,
USP1, USP22, USP7, WSB2, XBP1, XPO7
